# BRD-K67188562

Organism: Homo sapiens
Source: Harmonizome dataset LINCS L1000 CMAP Chemical Perturbation Consensus Signatures
Set type: small molecule perturbation
Association: gene-small molecule associations by differential expression of gene following small molecule perturbation
Measurement: gene expression by L1000 assay

Increased expression (19):
HACD1, SCN1A, NRXN1, CHI3L1, KIF26B, SLC39A8, MCCC1, ASTN2, TBC1D31, TMEM156, PRKCI, RIMS1, HSPA4L, CAMKMT, GNPAT, OSMR, RFC4, GPR17, ALG3

Decreased expression (34):
- MAT2A (methionine adenosyltransferase 2A)
- RPL38 (ribosomal protein L38)
- RPS5 (ribosomal protein S5)
- KIAA0753 (KIAA0753)
- FBXL12 (F-box and leucine rich repeat protein 12)
- RPL19 (ribosomal protein L19)
- FGF1 (fibroblast growth factor 1)
- GOSR2 (golgi SNAP receptor complex member 2)
- FBXW12 (F-box and WD repeat domain containing 12)
- ARPP19 (cAMP regulated phosphoprotein 19)
- RPS14 (ribosomal protein S14)
- HAUS2 (HAUS augmin like complex subunit 2)
- GPR88 (G protein-coupled receptor 88)
- ZNF721 (zinc finger protein 721)
- PTK2 (protein tyrosine kinase 2)
- ZNF160 (zinc finger protein 160)
- CLTC (clathrin heavy chain)
- UBA52 (ubiquitin A-52 residue ribosomal protein fusion product 1)
- SPARC (secreted protein acidic and cysteine rich)
- NKIRAS2 (NFKB inhibitor interacting Ras like 2)
- HCN4 (hyperpolarization activated cyclic nucleotide gated potassium channel 4)
- POLR1B (RNA polymerase I subunit B)
- TLR4 (toll like receptor 4)
- PRR11 (proline rich 11)
- RPS3 (ribosomal protein S3)
- SLC4A1 (solute carrier family 4 member 1 (Diego blood group))
- RPL28 (ribosomal protein L28)
- RPS8 (ribosomal protein S8)
- PIK3R5 (phosphoinositide-3-kinase regulatory subunit 5)
- RGS14 (regulator of G protein signaling 14)
- SSX3 (SSX family member 3)
- RPL27 (ribosomal protein L27)
- IKZF1 (IKAROS family zinc finger 1)
- PDE4C (phosphodiesterase 4C)
